Organism: Homo sapiens
Source: Harmonizome dataset Tahoe Therapeutics Tahoe 100M Perturbation Atlas
Set type: drug perturbation
Association: gene-drug perturbation associations by differential expression of gene following drug perturbation
Measurement: gene expression by RNA-seq

Increased expression (100):
- ERO1A (endoplasmic reticulum oxidoreductase 1 alpha)
- UBR5 (ubiquitin protein ligase E3 component n-recognin 5)
- EPB41L2 (erythrocyte membrane protein band 4.1 like 2)
- NUP58 (nucleoporin 58)
- P4HA1 (prolyl 4-hydroxylase subunit alpha 1)
- SPAG9 (sperm associated antigen 9)
- FNDC3B (fibronectin type III domain containing 3B)
- ELL2 (elongation factor for RNA polymerase II 2)
- WSB1 (WD repeat and SOCS box containing 1)
- DTNA (dystrobrevin alpha)
- RUNX1 (RUNX family transcription factor 1)
- ZNF292 (zinc finger protein 292)
- RBM39 (RNA binding motif protein 39)
- UGCG (UDP-glucose ceramide glucosyltransferase)
- NAMPT (nicotinamide phosphoribosyltransferase)
- SLC2A3 (solute carrier family 2 member 3)
- KDM3A (lysine demethylase 3A)
- TRIO (trio Rho guanine nucleotide exchange factor)
- CD109 (CD109 molecule)
- PICALM (phosphatidylinositol binding clathrin assembly protein)
- HELZ (helicase with zinc finger)
- GLS2 (glutaminase 2)
- ATP13A3 (ATPase 13A3)
- WAC (WW domain containing adaptor with coiled-coil)
- DST (dystonin)
- PTK2 (protein tyrosine kinase 2)
- ADAM9 (ADAM metallopeptidase domain 9)
- MCTP1 (multiple C2 and transmembrane domain containing 1)
- RBPJ (recombination signal binding protein for immunoglobulin kappa J region)
- KMT2E (lysine methyltransferase 2E (inactive))
- GBE1 (1,4-alpha-glucan branching enzyme 1)
- HSP90B1 (heat shock protein 90 beta family member 1)
- RNF145 (ring finger protein 145)
- PABPC1 (poly(A) binding protein cytoplasmic 1)
- QKI (QKI, KH domain containing RNA binding)
- RLF (RLF zinc finger)
- PSMD14 (proteasome 26S subunit, non-ATPase 14)
- WDR43 (WD repeat domain 43)
- NEDD4L (NEDD4 like E3 ubiquitin protein ligase)
- TSC22D2 (TSC22 domain family member 2)
- EEF1A1 (eukaryotic translation elongation factor 1 alpha 1)
- ZFAND3 (zinc finger AN1-type containing 3)
- HNRNPU (heterogeneous nuclear ribonucleoprotein U)
- KMT2C (lysine methyltransferase 2C)
- CRIM1 (cysteine rich transmembrane BMP regulator 1)
- CCNL1 (cyclin L1)
- CDC73 (cell division cycle 73)
- SETD5 (SET domain containing 5)
- PUM2 (pumilio RNA binding family member 2)
- DYRK1A (dual specificity tyrosine phosphorylation regulated kinase 1A)
- EGLN1 (egl-9 family hypoxia inducible factor 1)
- CTNNA1 (catenin alpha 1)
- MED13L (mediator complex subunit 13L)
- MARCHF6 (membrane associated ring-CH-type finger 6)
- WDR45B (WD repeat domain 45B)
- JMJD1C (jumonji domain containing 1C)
- PLOD2 (procollagen-lysine,2-oxoglutarate 5-dioxygenase 2)
- BIRC6 (baculoviral IAP repeat containing 6)
- RAB1A (RAB1A, member RAS oncogene family)
- ERRFI1 (ERBB receptor feedback inhibitor 1)
- HSP90AB1 (heat shock protein 90 alpha family class B member 1)
- PSME4 (proteasome activator subunit 4)
- RTN4 (reticulon 4)
- ITGB1 (integrin subunit beta 1)
- EIF3E (eukaryotic translation initiation factor 3 subunit E)
- NDRG1 (N-myc downstream regulated 1)
- PPP3CA (protein phosphatase 3 catalytic subunit alpha)
- UBA6 (ubiquitin like modifier activating enzyme 6)
- TBL1XR1 (TBL1X/Y related 1)
- PUM1 (pumilio RNA binding family member 1)
- MAP4K4 (mitogen-activated protein kinase kinase kinase kinase 4)
- ABL2 (ABL proto-oncogene 2, non-receptor tyrosine kinase)
- TFG (trafficking from ER to golgi regulator)
- NFAT5 (nuclear factor of activated T cells 5)
- TXNIP (thioredoxin interacting protein)
- ARIH1 (ariadne RBR E3 ubiquitin protein ligase 1)
- TLE4 (TLE family member 4, transcriptional corepressor)
- UAP1 (UDP-N-acetylglucosamine pyrophosphorylase 1)
- PHIP (PHIP subunit of CUL4-Ring ligase complex)
- MKLN1 (muskelin 1)
- STRN3 (striatin 3)
- ARID4B (AT-rich interaction domain 4B)
- CUL3 (cullin 3)
- CTNNB1 (catenin beta 1)
- APP (amyloid beta precursor protein)
- TRA2A (transformer 2 alpha homolog)
- MAP3K2 (mitogen-activated protein kinase kinase kinase 2)
- CORO1C (coronin 1C)
- NF1 (neurofibromin 1)
- RICTOR (RPTOR independent companion of MTOR complex 2)
- USP3 (ubiquitin specific peptidase 3)
- BTAF1 (B-TFIID TATA-box binding protein associated factor 1)
- PCBP2 (poly(rC) binding protein 2)
- ZMYM2 (zinc finger MYM-type containing 2)
- BBX (BBX high mobility group box domain containing)
- RYBP (RING1 and YY1 binding protein)
- CHD1 (chromodomain helicase DNA binding protein 1)
- RAB3GAP1 (RAB3 GTPase activating protein catalytic subunit 1)
- PPP1R12A (protein phosphatase 1 regulatory subunit 12A)
- NUP153 (nucleoporin 153)

Decreased expression (100):
- TMSB10 (thymosin beta 10)
- GAPDH (glyceraldehyde-3-phosphate dehydrogenase)
- MT2A (metallothionein 2A)
- VIM (vimentin)
- FTL (ferritin light chain)
- PRKG1 (protein kinase cGMP-dependent 1)
- SAMD3 (sterile alpha motif domain containing 3)
- RPS6 (ribosomal protein S6)
- SLC8A1 (solute carrier family 8 member A1)
- KIAA1549L (KIAA1549 like)
- RPS19 (ribosomal protein S19)
- RPL23 (ribosomal protein L23)
- PHACTR1 (phosphatase and actin regulator 1)
- ADAMTS6 (ADAM metallopeptidase with thrombospondin type 1 motif 6)
- NTM (neurotrimin)
- SDCCAG8 (SHH signaling and ciliogenesis regulator SDCCAG8)
- EXT1 (exostosin glycosyltransferase 1)
- RPL35A (ribosomal protein L35a)
- AKAP12 (A-kinase anchoring protein 12)
- LSAMP (limbic system associated membrane protein)
- CDH13 (cadherin 13)
- ACTG1 (actin gamma 1)
- EFNA5 (ephrin A5)
- HMGA2 (high mobility group AT-hook 2)
- RPS8 (ribosomal protein S8)
- RPL12 (ribosomal protein L12)
- RPL36 (ribosomal protein L36)
- ZNF804A (zinc finger protein 804A)
- KCNMA1 (potassium calcium-activated channel subfamily M alpha 1)
- RPL8 (ribosomal protein L8)
- KIAA1217 (KIAA1217)
- NALF1 (NALCN channel auxiliary factor 1)
- RPS3 (ribosomal protein S3)
- ANK3 (ankyrin 3)
- RPLP1 (ribosomal protein lateral stalk subunit P1)
- RPLP2 (ribosomal protein lateral stalk subunit P2)
- RPL19 (ribosomal protein L19)
- KCNQ5 (potassium voltage-gated channel subfamily Q member 5)
- RPL32 (ribosomal protein L32)
- PTPRG (protein tyrosine phosphatase receptor type G)
- NAV1 (neuron navigator 1)
- RPL13A (ribosomal protein L13a)
- RPL35 (ribosomal protein L35)
- RPL27 (ribosomal protein L27)
- RBMS1 (RNA binding motif single stranded interacting protein 1)
- FOXP1 (forkhead box P1)
- ANTXR2 (ANTXR cell adhesion molecule 2)
- CSTB (cystatin B)
- RPS21 (ribosomal protein S21)
- RPL5 (ribosomal protein L5)
- CAVIN1 (caveolae associated protein 1)
- BMAL2 (basic helix-loop-helix ARNT like 2)
- MT1X (metallothionein 1X)
- MT1E (metallothionein 1E)
- RPL11 (ribosomal protein L11)
- ADAM19 (ADAM metallopeptidase domain 19)
- IMMP2L (inner mitochondrial membrane peptidase subunit 2)
- HSP90AA1 (heat shock protein 90 alpha family class A member 1)
- MARCHF4 (membrane associated ring-CH-type finger 4)
- RPL7 (ribosomal protein L7)
- CDK6 (cyclin dependent kinase 6)
- RPL26 (ribosomal protein L26)
- RPL17-C18orf32 (RPL17-C18orf32 readthrough)
- RPS4X (ribosomal protein S4 X-linked)
- PFN1 (profilin 1)
- RPL18 (ribosomal protein L18)
- PTPRK (protein tyrosine phosphatase receptor type K)
- AHNAK (AHNAK nucleoprotein)
- PLCB1 (phospholipase C beta 1)
- RPS27A (ribosomal protein S27a)
- PCDH11X (protocadherin 11 X-linked)
- RACK1 (receptor for activated C kinase 1)
- RPS13 (ribosomal protein S13)
- C2CD2 (C2 calcium dependent domain containing 2)
- RPL34 (ribosomal protein L34)
- ATP5F1E (ATP synthase F1 subunit epsilon)
- PTPRD (protein tyrosine phosphatase receptor type D)
- RPS5 (ribosomal protein S5)
- HMGA1 (high mobility group AT-hook 1)
- MBD5 (methyl-CpG binding domain protein 5)
- IFI16 (interferon gamma inducible protein 16)
- PCNX4 (pecanex 4)
- RPL31 (ribosomal protein L31)
- EEF1D (eukaryotic translation elongation factor 1 delta)
- SASH1 (SAM and SH3 domain containing 1)
- SRGAP1 (SLIT-ROBO Rho GTPase activating protein 1)
- CCDC91 (coiled-coil domain containing 91)
- PTCHD4 (patched domain containing 4)
- RPLP0 (ribosomal protein lateral stalk subunit P0)
- TPI1 (triosephosphate isomerase 1)
- NETO1 (neuropilin and tolloid like 1)
- COL6A2 (collagen type VI alpha 2 chain)
- RPL36A (ribosomal protein L36a)
- HDAC9 (histone deacetylase 9)
- RPS14 (ribosomal protein S14)
- GLIS3 (GLIS family zinc finger 3)
- RPL9 (ribosomal protein L9)
- VEPH1 (ventricular zone expressed PH domain containing 1)
- DOCK4 (dedicator of cytokinesis 4)
- ENKUR (enkurin, TRPC channel interacting protein)

Gene list: Entecavir (monohydrate)_LOX-IMVI
Entecavir (monohydrate) perturbation in LOX-IMVI cell line (Tahoe Therapeutics)
